# RELA (DataSet_02_39)

Organism: Homo sapiens
Source: KnockTF
Method: differential expression after knockdown or knockout of a transcription factor or cofactor; direction is not given

Most changed genes, in the source's order (500):
LSP1, LOC643733, SAG, CHRFAM7A, STK32A, MUC17, PLXDC1, GDPD4, TMOD4, ATP6V1G2, PKHD1L1, LAMA2, GRIA3, CNTN5, MYOF, LIN7A, NRXN3, KHDC1L, CDH1, INPP4B, DPP6, DPYSL5, DCC, PRTG, SPAG17,
HEPACAM, H4C12, NID1, MYPN, ALPK2, RHEX, HMOX1, RPL31P11, SIDT1, ZBTB7C, MYO3A, ZNF135, ZNF704, WFIKKN2, ZFP28, BMP7, RND3, VWF, BNC2, EFNA5, ZNF827, BMP6, GDAP1L1, PAWR, LMAN1L,
MYH15, PSD3, ARHGEF15, LOC100130950, PHF21B, BMX, SLC22A8, PTPRK, ELAVL4, OSBPL1A, PGLYRP2, IL1RN, HMGA2, LRRC19, SELENOV, RSPH10B2, PCNX2, SGSM1, OR1D2, LY75, PPP4R4, GNAT2, LDB2, IGFL2, EFCAB5,
CLSTN2, PATJ, FST, LRGUK, TCL6, CD300A, GPR65, ZNF385B, C16orf89, RAET1K, NXNL2, MASP1, TMEM108, CYP17A1, GGT6, KCNQ1, AFP, CGA, LOC100129138, TFPI2, FHL1, VASH2, LZTS1, ATP8B1, NOS1,
CLIP4, CRYGN, ZNF462, ADAMTS12, DUSP2, HPGDS, TUB, FAM107A, PCDH7, LMOD2, CREB3L3, GPR20, PCDH10, CNDP1, PKD1L1, EPS8L3, HGFAC, CAPN8, IL13, GLI2, PAG1, SEPTIN3, COLEC12, MAGEB16, TCEAL7,
TRIM6-TRIM34, TNC, MEFV, EFEMP1, THAP10, EPS8, SEMA3D, NSG2, FBN3, DNAH7, DUSP26, TRDN, SLC13A5, PRPS1L1, BACE2, LRP2, UPB1, PHEX, CDH6, MRO, AFF3, SPEF2, CACNA1D, TTLL10, SCNN1B,
KLHDC7A, GPC6, ARSI, PLA2G4E, POTEF, NPY6RP, SPON1, CELA2A, IL1B, TAS2R3, THRSP, PLD4, EPB41L3, TOX2, LRRC70, CD200R1, LGMN, LMO3, EPN3, NRP1, ISM2, APP, SAMD3, CADM1, VIT,
GRIK3, PSG9, PNPLA1, CACNB4, LY6G6F, GEM, CHADL, FERMT1, GALNT3, ATP10B, KDR, CPA4, TMTC1, RSPH10B, CD300LG, TGM4, ABCA1, ARNT2, PCLO, EFCAB6, C1QTNF9B, RNASE11, GLOD5, CLEC4M, IGFBP3,
PSG1, DNAH12, GALNT9, LOC388942, HEATR4, CYP4F2, B3GAT1, KLK3, SLC25A27, ALPI, VXN, NEFL, RAG2, LRRTM1, SOX30, CRIP3, AIM2, CSF1R, PRSS45P, NAPSB, LINC03124, PGC, TNFSF8, PLXDC2, ANK2,
EPHA1, BOLL, ZIC1, PPP1R9A, FRZB, PTPN13, ALCAM, DNAI2, DMRT2, NOG, SRL, PCDHA5, HLA-DMB, PCDHA10, COL27A1, SYCP3, FLJ21408, ACOT1, ZP1, CACNA1C, TYROBP, SLC4A4, C1QTNF2, GALNT14, SP7,
CNGA1, SIGLEC6, EBI3, BEAN1, CHST5, LOC100268168, CHRNA3, SPAM1, LRRC2, FAM20C, GJB3, FAM3B, CYP46A1, FBXW10B, ACTL6B, LAMC2, HCK, ATL1, OAS1, RAPH1, FBLIM1, NOS2, ZNF532, TCL1A, CD86,
BCHE, UPK1B, DNAH6, KLHL31, HOOK1, ZMYND15, MYOM3, GPR17, LRMDA, TMC2, TUBA3E, SLC34A2, KCNT2, INAVA, JCAD, PEX11A, LPO, MYO7B, ZSCAN4, WBP2NL, TOX, TEDDM1, LDLRAD1, NEURL1B, RTL9,
SBF1P1, LOC375196, SHD, MEST, TGFBR2, DTX3, LINC03040, NPC1L1, GRAMD2A, MED12L, SULF1, SLC39A2, FSIP2, C16orf90, DDO, CDH3, AQP2, CHRM1, PSG3, FMN1, BFSP1, RNF186, GADD45B, SLC9A9, RASGRF1,
C1orf21, FFAR2, KCTD1, SCN1A, ENKUR, AFF2, PHETA2, DNAH2, ABHD12B, FGF8, WDR38, CCDC68, KMO, AMDHD1, OR2T5, TBC1D26, IL1R2, EPHB2, SELPLG, LRRC25, WNT16, TBX5, PDE1C, SOX7, THSD4,
KRT6A, HCG22, TNFSF10, FCRLA, CD300C, CASP4, UNC5B, DNAH5, AHR, KCNS1, BMPR1B, FMN2, IL24, ADRA1D, SCNN1A, CPZ, MMP2, SKAP1, TMEM176A, HPYR1, NAV2, ABCG4, MRGPRG, KLK4, H3C3,
TP63, KCNQ2, KLHL4, SULT2A1, LOX, FGF1, RGS4, FMOD, COL10A1, MYO5C, ATP1A4, VSTM2L, DSG3, ARK2C, SLC47A1, SLC16A2, LRRC4C, SYT8, SPOCK1, GPR61, SH3RF2, CCDC141, CLEC3B, HDX, CDH16,
GSDMA, RGPD8, XKR6, ALK, NBEA, FRG2C, MEIOC, CXCR2, MUC6, ZNF829, MYT1L, KBTBD12, COL25A1, PRELP, RANBP17, LRRC10B, UGT1A1, PCDH20, CCDC80, OSMR, KCNG1, CDKL1, IRAG1, MUC4, PROC,
MIR17HG, OSCP1, ANKRD53, GUCY1B2, CCL2, VSIG2, SDK2, PKD2L2, SPATA31G1, DIRAS3, NPR3, TBX15, OR1D5, HSD3B1, CMTM7, NCF2, CD101, NR5A2, AP1M2, CADPS, PARM1, RXFP1, SULF2, INSYN1, HP,
SGCG, IRGC, CLDN14, PKD1L2, PRSS2, RASSF2, LENEP, TMEM174, CSH2, ASB9, SAMD11, EYS, FSTL4, ZSCAN10, ZFP2, ARX, TTC22, CDHR2, APOA4, F3, KLF12, DPPA4, MATN4, TNS3, NRSN1,
FGD5, PTPRN2, TDRD10, NPR1, PDE7B, ANGPTL7, THEMIS, IGSF22, FAM133A, LRRC14B, S100A14, PCDHA7, CFAP90, EBF2, PGLYRP3, PCOLCE2, SLC7A4, AMOTL2, CDH5, C5AR1, MS4A3, KLHL10, LYNX1, PRUNE2, OPN1SW
